Gene list: Clotrimazole_SNU-423
Species: Homo sapiens
Database: Harmonizome dataset Tahoe Therapeutics Tahoe 100M Perturbation Atlas
Description: Clotrimazole perturbation in SNU-423 cell line (Tahoe Therapeutics)
Set type: drug perturbation
Association: gene-drug perturbation associations by differential expression of gene following drug perturbation
Measurement: gene expression by RNA-seq

Increased expression (100):
TMSB4X AKAP12 GPC6 B2M DCBLD2 MAGI2 RPS12 RPL14 HDAC9 NRIP1 ETS1 EHBP1 COL6A3 ATXN1 AHNAK OGA NHS TFPI VCAN TPT1 HIF1A ABTB3 GLIS3 IGFN1 VCL
IMMP2L WFDC10B ANKS1B GOLGB1 FER BICC1 RPS17 AKAP9 ABL2 PPP1R15A ZSWIM6 DSCAM SMAD3 ASPH CD2AP CEP250 TAS2R14 HSP90AB1 RAB7A PTPRF NFAT5 PCBP3 PITPNC1 KCNMA1 MT1X
SDC4 SMURF1 FHIT CD55 EXT1 BTBD9 ANKRD11 THBS2 ANGPTL4 HDAC8 PTPN12 ZC3H12B SH3BP4 TBC1D8 MYL6 ITGA2 TAB2 ADAMTS14 EZR MAPK8 HIVEP3 TMEM132D ATM ARHGAP5 PHF3
EGFR FBXL2 SCAPER CHD9 ERBIN CTNND1 RPL12 FMNL2 AHNAK2 STAT3 NFE2L2 ADORA2B ZNF644 CDC42BPA SETX TRA2A ANKRD1 KPNA4 ANKLE2 CHIC2 PARP4 RPS3 RIPK1 ARHGAP22 SOX9

Decreased expression (100):
- VIM (vimentin)
- SPARC (secreted protein acidic and cysteine rich)
- NAMPT (nicotinamide phosphoribosyltransferase)
- ABCA1 (ATP binding cassette subfamily A member 1)
- PTMA (prothymosin alpha)
- FN1 (fibronectin 1)
- MARCKS (myristoylated alanine rich protein kinase C substrate)
- UGCG (UDP-glucose ceramide glucosyltransferase)
- P4HB (prolyl 4-hydroxylase subunit beta)
- PABPC1 (poly(A) binding protein cytoplasmic 1)
- FRMD4A (FERM domain containing 4A)
- P4HA1 (prolyl 4-hydroxylase subunit alpha 1)
- CD44 (CD44 molecule (IN blood group))
- RBPJ (recombination signal binding protein for immunoglobulin kappa J region)
- IGFBP3 (insulin like growth factor binding protein 3)
- HSP90B1 (heat shock protein 90 beta family member 1)
- FTH1 (ferritin heavy chain 1)
- PAPPA (pappalysin 1)
- FNDC3B (fibronectin type III domain containing 3B)
- PLOD2 (procollagen-lysine,2-oxoglutarate 5-dioxygenase 2)
- PDIA3 (protein disulfide isomerase family A member 3)
- RPS6 (ribosomal protein S6)
- ZMYND8 (zinc finger MYND-type containing 8)
- EEF1A1 (eukaryotic translation elongation factor 1 alpha 1)
- NUCKS1 (nuclear casein kinase and cyclin dependent kinase substrate 1)
- PDE10A (phosphodiesterase 10A)
- KYNU (kynureninase)
- STC1 (stanniocalcin 1)
- TPM4 (tropomyosin 4)
- C3 (complement C3)
- CDH13 (cadherin 13)
- HLA-B (major histocompatibility complex, class I, B)
- SLC38A1 (solute carrier family 38 member 1)
- NDRG1 (N-myc downstream regulated 1)
- NAP1L1 (nucleosome assembly protein 1 like 1)
- POTEF (POTE ankyrin domain family member F)
- PKM (pyruvate kinase M1/2)
- SFTPA2 (surfactant protein A2)
- TPM1 (tropomyosin 1)
- HLA-E (major histocompatibility complex, class I, E)
- PCBP2 (poly(rC) binding protein 2)
- TOP2A (DNA topoisomerase II alpha)
- TGFBI (transforming growth factor beta induced)
- RPLP1 (ribosomal protein lateral stalk subunit P1)
- ADM (adrenomedullin)
- RPL35A (ribosomal protein L35a)
- PLIN2 (perilipin 2)
- LOC112694756 (uncharaterized LOC112694756)
- IFITM1 (interferon induced transmembrane protein 1)
- HMGA1 (high mobility group AT-hook 1)
- FTL (ferritin light chain)
- MXI1 (MAX interactor 1, dimerization protein)
- SPAG9 (sperm associated antigen 9)
- CENPF (centromere protein F)
- CALR (calreticulin)
- ADAM12 (ADAM metallopeptidase domain 12)
- GNAS (GNAS complex locus)
- COL1A2 (collagen type I alpha 2 chain)
- KMT2E (lysine methyltransferase 2E (inactive))
- ANLN (anillin, actin binding protein)
- RPL7 (ribosomal protein L7)
- VEGFA (vascular endothelial growth factor A)
- ARFGAP3 (ARF GTPase activating protein 3)
- ZFP36L1 (ZFP36 like 1 zinc finger CCCH-type)
- IFIT2 (interferon induced protein with tetratricopeptide repeats 2)
- MSN (moesin)
- TXNIP (thioredoxin interacting protein)
- TPX2 (TPX2 microtubule nucleation factor)
- MKI67 (marker of proliferation Ki-67)
- CCNL1 (cyclin L1)
- PHLDA1 (pleckstrin homology like domain family A member 1)
- CITED2 (Cbp/p300 interacting transactivator with ED-rich tail 2)
- BTG1 (BTG anti-proliferation factor 1)
- SERPINE1 (serpin family E member 1)
- CADM1 (cell adhesion molecule 1)
- SCD (stearoyl-CoA desaturase)
- TAGLN2 (transgelin 2)
- TKT (transketolase)
- IFITM3 (interferon induced transmembrane protein 3)
- ERO1A (endoplasmic reticulum oxidoreductase 1 alpha)
- HSPA5 (heat shock protein family A (Hsp70) member 5)
- RPS23 (ribosomal protein S23)
- ARID1B (AT-rich interaction domain 1B)
- IGF2BP3 (insulin like growth factor 2 mRNA binding protein 3)
- CTSB (cathepsin B)
- KPNB1 (karyopherin subunit beta 1)
- ITGB1 (integrin subunit beta 1)
- LAMP2 (lysosome associated membrane protein 2)
- MATR3 (matrin 3)
- WDFY1 (WD repeat and FYVE domain containing 1)
- ESYT2 (extended synaptotagmin 2)
- CTSD (cathepsin D)
- CLMP (CXADR like cell adhesion molecule)
- SAMHD1 (SAM and HD domain containing deoxynucleoside triphosphate triphosphohydrolase 1)
- IRAK2 (interleukin 1 receptor associated kinase 2)
- SOX5 (SRY-box transcription factor 5)
- COL1A1 (collagen type I alpha 1 chain)
- PTP4A2 (protein tyrosine phosphatase 4A2)
- MAP4 (microtubule associated protein 4)
- RPL39 (ribosomal protein L39)
